# CCRL2 knockdown 96h HA1E

Organism: Homo sapiens
Source: Enrichr library L1000 Kinase and GPCR Perturbations
Set type: genes differentially expressed after knockdown, knockout, mutation or overexpression of the named gene
Resource: https://clue.io/

Up-regulated or higher (300):
CNOT8, RAB17, RAX, MATN1, ZMIZ2, ATP6V1F, FSTL4, PIBF1, ZMYM3, SLC7A2, HPS6, KIF3B, ELP6, LOC100131510, NKIRAS2, CSNK1G3, MLST8, PPFIA2, GEMIN7, MOS, DDX49, FKRP, HYDIN, WRN, NIPBL,
KAZN, FOXL1, RYK, SOD2, IKBKB, ZNF205-AS1, AASDHPPT, OSBP, SBNO2, IL36RN, GNB5, ASCL3, CHRND, LOC100508797, TRADD, NAA38, PAXIP1, LMAN2, EMC9, PHYHIP, RPL13A, SSX5, FMO4, SH3BP4, MAS1,
CRYBG2, FUT5, SPAG11A, PTPRN2, RPL27, C1orf35, CYBC1, CMTR1, IDH2, PDE1C, CTIF, CAPN10, DGCR6L, WIPI2, ESR2, GRIN2C, DLGAP4, USE1, TDRD1, TRIL, SARDH, COL4A4, F10, RPS3A, TEX13A,
ANKRD6, TRPC7, PDPK1, B3GNT4, PTTG3P, AVPR1B, C11orf58, TAF12, DYRK1B, PLEKHH3, MIA2, NBR2, HRH2, POLG, CRYBB3, MYH13, ZFC3H1, HES2, ZNF771, CLN6, CARF, FGF21, AGAP2, TBC1D22B, ZNF768,
CHPF2, BRCC3, UFSP2, SCN10A, KCNJ4, DDX25, ERC2-IT1, PDE7B, RRAS, KLHDC10, CASR, FOXH1, MTUS2, B9D1, SLC25A10, KRT3, VPS53, ERBB3, SLC6A1, RNF40, MAPK4, MUC8, FANCI, RGS14, STRADA,
BCL2L10, ZNF778, TOP1, TRIM26, IL12RB1, GCAT, TRPC2, PFDN6, SLC2A11, FGFR4, TFIP11, MAPK11, GAR1, DDO, RBFOX1, KCNMA1, IFT38, SH2B1, PTP4A1, CPLANE1, STAT5A, CACNA2D1, PACRG, ZSCAN2, LETMD1,
UBA6, OBP2A, MZF1, MTCH1, CRELD1, BAG3, IQCK, CRACDL, PML, MAML1, HLA-DRA, RECQL4, PIWIL2, POM121, PCDHB13, LFNG, SAYSD1, FTH1P5, DUSP9, STAR, ESRRA, TXNL4B, RNF19B, FEZ2, KCNK13,
PTPN1, PSPN, EEF1G, IL13RA1, RPL30, DRD2, DVL3, KLF17P1, RRP12, ZNF480, TLR3, PTPN6, ZFAND3, HDAC3, SLC6A9, HTR5A, TRMU, RANBP1, MYL1, STATH, GCM1, CAMTA2, GPX5, DTX2, NEUROG3,
PSMB10, CFAP46, XCR1, H3-4, HCG4, FOXJ1, PDX1, CDH3, KIR2DL5A, SMG6, N4BP1, CATSPERG, HMGXB3, SLC7A4, CCNE2, SNX1, TF, RXFP3, PTEN, GAPDH, ZIC4, ATP5F1D, PEX6, CD300A, GUK1,
PLEK, RIMS2, PMFBP1, CNOT4, OR2H2, GPSM3, ASB6, MYO7A, TP53I11, KHK, SYNPO2L, PGAM1, TMEM74B, TUBA1B, INVS, ZNF576, RHBG, IFI30, SUPT5H, EIF3M, PTCD3, LMAN1, KIF1C, CCKAR, SLC22A7,
SLC1A2, LOC100130741, PRB3, PSG7, RBM17, CRHR2, SDK2, PRKN, TEX28, CINP, P2RX3, GAS2L1, TRAPPC9, MRPL41, EPB41L1, MRM3, HPS1, ANKRD26, LOC441204, DCUN1D2, LSR, RAD54B, BARX2, SYT13, ZFTA,
ELAVL2, MRC2, TIMM17A, CKAP5, CLEC16A, RARA, TRPV5, OR12D2, ALDOC, BAIAP2, ZNF24, CRYGC, KIF25, FADS3, IGHA1, ARHGAP32, RNF38, C2CD3, ANKMY1, GTPBP1, FDXR, COX6A2, MMP24, PCDHA2, NUDT3

Down-regulated or lower (300):
DDX31 DSTNP2 RFTN1 CDC14A GNL3LP1 ZNF41 ZNF528 NUDT7 URB1 HS3ST3B1 GP5 TTTY2 ARHGAP1 ZCCHC4 ABCD2 CEBPB VPS4A THY1 ACTR1B TUBB2A SCYL3 SLC9A7 STAMBPL1 CYP3A4 PTPRJ
AKIRIN2-AS1 APBB3 DYRK1A ITFG2 MPP3 IFNB1 KLRD1 NFYB GSTT4 MLH1 SETMAR OSTM1 CDC25A TMEM222 SLC1A5 CETN1 SPTLC3 CD52 ATP6V0D1 SPIN1 DDX17 PPT2 GGTLC2 TRAPPC4 ACVR1B
POU5F1B THTPA TRPM3 CHST10 GAN FOXM1 ERP44 RDH8 PLP2 CELA2A RNF185 CT55 SERPINF2 PHF20L1 LOC647070 ASIP SLC36A1 CTRB2 ATP5PB PSD4 CHRNB3 LINC00328 ARHGAP24 LOC100127886 USP5
ADAM20 NCF2 PCYT1A NUP88 FAM224A AGBL3 SNRK GLMN GALC TCF7L1 CNKSR2 PIM2 NCR1 MAGED1 BMP2 FEM1C NEDD9 CELSR3 ADCYAP1R1 HTR1F SUPT7L DEDD RRH MNT LRCH3
NEMP1 APPBP2 PPEF2 CMA1 CCDC144A TAS2R16 ZNF492 NKTR USP49 NXPH3 MPC2 KRR1 BHLHE41 EDEM1 OR1D2 KIR2DL2 EEF1AKMT2 SLC4A7 AMPD3 SCLY FXN F13A1 SRSF8 PPP2R5A MCF2L2
GPR3 METTL16 NXT2 ACTA2 EFS ME3 UBE4A ADAM17 ZWINT CLTC GPR171 LOC100506653 LCAT RAB27A TBX21 HERC3 PGRMC1 LYST DCTN5 ZNF506 RARS2 AP4E1 TLL1 TIGD6 DCAF8
LBR RNF2 VPS13A NOX5 DGUOK MLLT10 GPR176 NPY2R KRT9 TLX1 OLAH SH2D3C SMIM14 CEP112 NRF1 KCNAB3 YTHDC2 SYCE1L HDGF DNM2 WDR11 CPLX2 TNP1 SPINT2 CCR4
LINC00115 ARHGEF12 IPO9 MAP3K12 KDM4D CD8B SMIM7 ZNF157 ADAMTSL3 SLC11A2 DNM1 TAOK1 DNA2 LOC441601 SLC12A8 AAK1 PRR11 LINC00837 METTL18 THAP9 RASAL2 HAND2-AS1 DIRAS2 OR10C1 RPN1
PIGN UBE2L3 LCE2B MED31 FCGR1A GTF2H3 LINC00312 GGA2 ACAP1 ACHE GNG11 CEMIP2 DNAJA2 CAND2 RFX2 KRT85 ANKRD36BP2 AP4S1 HMGB1 MTCL2 H3C7 NR2C1 HRAS SPO11 RAD51
FBXO4 LINC00260 DHCR24 TCL6 FGF4 STARD7 CATR1 SMG1 DICER1 MYO1B TM2D1 SLC25A30 PRDM13 PSMD11 TRPM2 KCNJ14 MXRA5 APBB1IP TEDAR PMEPA1 ARHGAP6 ARHGEF26 KPLCE CDK13 PREB
MS4A5 GINS3 DKFZP434C153 MYBL1 NPTX1 PEMT NPC1L1 OR1F2P TRIM68 CUL5 EDDM3A CORO7 PHACTR4 SETD2 SQSTM1 SCAF11 MFAP4 POLR3F COL14A1 SLC5A4 FSCN3 TRDN MROH9 IGHG1 TARBP2
DENND3 POU3F1 LTA POU4F3 KIAA0319L RUNX2 IHH ZMAT4 RUSF1 SP4 CYLC2 CHRNE KIF5C TSPAN9 IL21R EGR4 KIR2DS1 DHX30 UBE2A ATG16L1 CABP5 NHLH1 FGF3 SOS2 ASB1
